Organism: Homo sapiens
Source: Harmonizome dataset Tahoe Therapeutics Tahoe 100M Perturbation Atlas
Set type: drug perturbation
Association: gene-drug perturbation associations by differential expression of gene following drug perturbation
Measurement: gene expression by RNA-seq

Increased expression (100):
IGF2, IGFBP1, C3, AKAP12, HIVEP2, RPL3, SERPINA1, EEF2, TNS1, DNAH17, VEGFA, SVIL, GK, PCBP2, VMP1, EEF1A1, HSP90AB1, ROBO1, MYH9, SMAD3, MBNL1, PABPC1, EIF5, SEPTIN9, EIF4B,
TPM1, KYNU, HNRNPU, SFPQ, TRIO, ADAM9, FAT1, APLP2, ITCH, STC2, NEDD9, TNS3, TJP1, COL27A1, AFF1, KCMF1, ZNF638, ABTB2, ATXN1, SHB, SPIRE1, AGRN, DIAPH1, SAMD4A, PPARD,
MYO1B, FKTN, P4HB, AGAP1, IGFBP3, FAM13A, TPM3, HSPG2, NHSL1, TNIP1, NUP153, TGM2, FLNB, PAWR, ZNF207, PARD3, LARGE1, EIF4G1, KMT2D, CSGALNACT2, MLLT10, SRSF3, BAIAP2L1, SNX9, ARHGDIA,
SH3PXD2A, SRRM2, YAP1, RAPGEF2, HNRNPM, MTMR3, DOCK1, SIK3, HIVEP1, HSPA8, ANKRD11, JAG1, USP6NL, UACA, NUMB, SND1, DIP2B, FBXO42, KDM6A, FUBP1, UBR4, PLEC, SRGAP1, PTPRG, CRIM1

Decreased expression (100):
TPT1, GPC3, APOB, ENO1, TM4SF1, FN1, GAPDH, ACSL4, RPS24, MT2A, APOA2, TMSB10, RPL11, VCL, ASPH, PLCB1, ERRFI1, SLC38A2, ATP1B1, RPLP0, SDC4, TRIM26, TFPI, FTL, CP,
DSPP, RPS8, PTTG1IP, ELL2, ZMYND8, RPL35A, HSP90B1, SCD, RPL34, IRF2BP2, STAU1, RPLP1, RPS21, RPL26, KDM3A, HMGA1, H1-0, MYL12A, RPS27A, RPL12, GNAS, FBF1, PTPRF, PTMA, ITGB1,
PLOD2, TMEM123, LRRTM4, PGK1, LDHA, CALM2, VPS54, MAN1A1, NAP1L1, PLIN2, ROCK2, ITIH2, AMBP, PTCHD4, RPL9, EXT1, SLC16A3, PRRC2C, EGR1, ZBTB20, EIF1, NPR2, PDGFB, KIF21A, KPNB1,
UBE2D2, EHBP1, PERP, GCC2, GPC6, DSCAM, BZW1, IFITM1, RPS5, A2M, TPM4, TMEM263, APOE, RPL31, RSL1D1, MT1X, RPL38, HSPA5, RPS12, RRBP1, MIDN, RPLP2, TAX1BP1, ARL6IP1, PHF3

Gene list: AZD1390_HepG2/C3A
AZD1390 perturbation in HepG2/C3A cell line (Tahoe Therapeutics)
